# LJP006 HME1 3H-canertinib-3.33

Organism: Homo sapiens
Source: Enrichr library LINCS L1000 Chem Pert
Set type: genes differentially expressed after treatment with a drug or compound
Resource: https://clue.io/

Up-regulated or higher (64):
ADH1B, ALDH1A2, ANXA1, ASNS, BCAT1, BEX3, BLVRB, CALCOCO2, CARS1, CBS, CDKN1B, CFI, CHAC1, CIAO3, CLIC2, CSRP2, CTH, CYP1B1, DDIT4, DHRS3, DOK5, EMX2, FAS, FBLN1, FOLR1,
GARS1, GBP1, GLUL, GRAMD2B, GSTP1, HBB, HEG1, HERPUD1, ID3, IRS2, KRCC1, LAMP3, LAP3, MARS1, MMP7, MUC16, NFIL3, NIBAN1, NUPR1, OXTR, PCK2, PCNA, PHGDH, PIR, PMAIP1,
PSAT1, RCAN1, SERPINA3, SESN1, SLC1A3, SLC3A2, SLC7A11, SULF1, TMT1A, TOX, TRIB3, TSC22D3, WARS1, XBP1

Down-regulated or lower (89):
SELENOP, SDC4, DICER1, CXCL8, PRKCD, DUSP4, CD24, ABL1, MYC, SPRR1A, MAFF, EREG, ARL4C, POLR2L, CRIP1, PHLDA2, PLAUR, JMJD6, IGHM, THBD, EGR3, PI3, TGFB1, PTX3, DLK1,
HOPX, IL1RN, RAB38, SHROOM2, LIF, NETO2, CCND1, SERPINB2, NSG1, SMAD3, DDX3Y, NRIP1, SPRR3, CYB5A, TGFA, PHLDA1, PLK2, HMGA2, KCNJ15, UGCG, AUTS2, DUSP5, AQP3, SERPINB3, CST7,
CDCA4, LDLR, SOWAHC, PDGFA, SMAD7, UAP1, CCL4, ICAM1, IER3, COL6A2, SLC20A1, EIF1AY, KRT14, PLAU, CCL20, CDC25A, TUBB2A, IL1B, FOSL1, CHGB, S100A2, KDM5D, SPRR1B, ZNF91, DUSP6,
KDM6B, TM4SF1, RAB11FIP1, STC1, PNP, ENC1, TRIB2, S100A12, GALNT1, CXCL1, TCL1A, RRAS2, NKG7, JUN
